LJP008 HEPG2 24H-GSK-1059615-0.37
Homo sapiens, Enrichr library LINCS L1000 Chem Pert

Set type: genes differentially expressed after treatment with a drug or compound
Resource: https://clue.io/

Up-regulated or higher (27):
LGR5 DLK1 TM4SF1 ZBTB18 DKK1 CST1 LRRFIP1 CXCL5 SRC ERBB3 GNB5 DPYSL2 UCHL1 LMCD1 NEFL ADD3 CYFIP2 PAN2 CCNG2 PON3 FXYD2 ZIC1 H2AC6 CRISP3 RBP4
OSBPL8 TSPAN8

Down-regulated or lower (41):
MT1F GJA1 CD53 IGHM FAM162A CCNE2 RAD51C HOPX LYN BNIP3 LAPTM5 TFRC PLIN2 UGCG IGL PEX11A CA2 TMEM158 NR2F2 RAD23B MBOAT7 PRPF4 IFI27 PAICS CXCL9
CA12 RGS5 IGKC LAMA4 FTH1 IGKV1-5 CDC42 JCHAIN IGLJ3 ENTPD1 MRPS2 NRIP1 TFAP2C IGKV4-1 ALOX5 PLAC8
